# IGFBP5

Organism: Homo sapiens
Source: Harmonizome dataset LINCS L1000 CMAP CRISPR Knockout Consensus Signatures
Set type: gene perturbation
Association: gene-gene associations by differential expression of gene A following perturbation of gene B
Measurement: gene expression by L1000 assay

insulin-like growth factor binding protein 5.  (NCBI Entrez Gene Database, 3488)

Increased expression (250):
S100A8, RPS4Y1, S100A9, PI3, NRN1, LCN2, CXCL8, EIF1AY, KDM5D, CHI3L1, ATF3, MT1X, CEMIP, S100A7, CHAC1, SLPI, ANXA1, TNFAIP3, PAK1, F2RL1, RNF167, SLC7A11, ZIC1, FCGBP, BMP4,
ZNF91, PLAUR, PLBD1, ALOX5AP, OXA1L, PITX3, SLC4A4, CRK, CX3CR1, TM4SF1, PTGS2, MVP, EDN3, IL1RN, CALB1, SSBP2, CLNS1A, AKAP8, MT1F, PADI2, CLTB, GLOD4, MT1HL1, AAMDC, FCER1A,
FOLR1, CNTN1, SPRR3, ETHE1, S100A14, CA12, MT1H, DDX3Y, FABP5, MAL, AKR1B10, ATP6V1D, IRF1, GUSBP3, CXCL3, FABP7, PODXL, UBE2L6, DHRS9, BEX3, CFI, RCAN1, MT2A, POLR2I, KRT6A,
GPX2, MNDA, IL7R, TACSTD2, MT1G, KLK10, SERPINB5, AUTS2, ERAP2, GJA1, TPM4, MGAM, FOSL1, ABHD4, PTPRO, PDZK1IP1, KLF5, RRS1, ADM, LSP1, KLF4, TYRP1, PPP1R15A, CSTA, COL9A2,
NRCAM, SLC2A3, ARHGEF3, TNFRSF12A, SYNGR3, HTRA1, ATP6V0E2, FLRT3, BBOX1, AREG, CST1, CLIC5, MAFF, SPRR1B, NEBL, EPS8L3, MT1E, LCP1, RSL1D1, SELPLG, LZTS3, ATP2B4, ARHGEF28, AGT, CEBPG,
ALDH3A2, C1orf54, AOC1, DUOX2, CST7, LEF1, MME, ITGAM, MCUR1, SORT1, GAP43, CXCL2, KRT81, S100P, ITGB7, CSF1, NOP16, BMP7, RAB11FIP1, ALG8, BAMBI, SRPX2, CA2, IL17RA, POLDIP2,
ADORA2B, SLC2A10, ABLIM1, LRRC17, GPSM3, SLC25A14, IFRD1, AKIRIN1, DHRS2, FOSB, GNAS, RPP40, ZMAT3, IFITM3, EMX2, TLR4, SCG5, RGCC, RNASE6, OGFOD1, MAGOH, CNR1, RALB, GMFG, ENC1,
GPRC5A, PCSK1N, IFI27, CALML3, SERPINB1, CLCA4, CCNB1IP1, MUC2, SPATA20, GPM6A, DKK1, NREP, ATP1A1, HIGD2A, TNFSF13, PEA15, CXADR, INAVA, SLC2A1, KLK5, SP100, LMO2, KRT23, SLC6A14, ACSS3,
AHCYL2, BTN3A1, IPCEF1, SNHG32, TSPAN8, SV2A, ELANE, FYB1, TARBP1, NSA2, RNASE2, EPHA2, CYP4B1, ASS1, IFIT1, CDH17, TCN1, CTSG, COX6B1, FHL2, LYRM4, KPNA4, HIVEP2, BCAT1, HDDC2,
DDX11, TUFT1, BLVRB, TRIM22, FGF9, CD55, SAT1, FGG, BCL3, LAMTOR5, CLDN7, ACAT2, IFIT3, TP53I3, IFRD2, RNF187, UCHL1, DOK5, OPTN, ANG, EPB41L1, KIF3B, SERPINB8, FAM162A, TMPRSS4

Decreased expression (250):
SMC1A, HOXC6, CDCA4, CYP1B1, XIC, DAPK1, MCOLN1, APOD, ENPP2, PTK2, RRAGA, TGM2, LGR4, CCL19, SFRP1, PTGIS, TNC, FXYD6, LPCAT1, GAPDH, SLIT2, NFATC3, TFPI, WASHC4, TSPAN13,
HMGB1, SYNM, FASN, GNA11, COL14A1, COL15A1, MYH11, GRB14, H1-2, KANK2, CALD1, CHN1, SKP2, HMGB3, SH3BGRL, ZBTB18, SERPINF1, COMP, ZDHHC6, PTPN13, FADS1, RAMP1, ZNF532, COL4A3, SNAP25,
ISL1, KCNK3, CD40, NPY1R, HMGB2, THBS1, C2CD5, NFIB, VCAM1, COL21A1, SLCO4A1, FARP1, SCGB1D2, BCHE, DCLK1, INSIG1, IGF2BP3, TNS1, ARNT2, NR2F2, SUB1, PROM1, FUCA1, C7, ADCY9,
SEPTIN10, FZD6, PNISR, BICC1, CRIP2, BGN, OLFM1, KDM6A, ANKRD10, SASH1, MAGED1, SEPTIN2, RAD51AP1, VWF, DAAM2, VCP, SERPINB9, PHTF2, P4HB, MNS1, CHRDL1, NEMP1, FUBP1, ISYNA1, MYLK,
PIP, MFAP4, SLC24A3, RFC3, FEN1, ISLR, TBCD, VPS13C, DBF4, SNX1, HCRT, SUN1, TBL1X, NCAPD3, EIF3B, RBBP8, ABCB6, CTBP2, SCRG1, EDRF1, RPA1, RBPMS, PLXNA1, CCL18, TNS3,
CAPN6, ELN, MCM7, MN1, SACS, SRC, SETBP1, MPDZ, DKFZP586I1420, TMPO, VRK1, TXLNA, RAB38, HMGCS1, HMG20B, CIT, IGFBP1, TSPYL5, PLA2G7, SDC3, SQLE, TCF12, RAB20, LUC7L3, LDOC1,
PUDP, SLC39A6, TMT1A, CYB5R2, TCF7L2, RCBTB1, TIMP1, HOXA11, GNG12, SLC16A6, CPS1, ANKS1A, ARHGAP19, ZBTB5, PAPSS1, CCNG2, MAGEB2, APLP2, GLS, SORBS2, MYO1D, KRT19, ANO1, MFAP2, AMDHD2,
ADGRG2, ADH1B, SRD5A1, FRZB, STK26, SIDT2, DUSP5, CKS1B, GREB1, THAP9-AS1, CLDN1, BUB3, FANCL, PDE2A, CAV1, SAP30, PSIP1, CAPN2, TBL1XR1, MYO5C, PIKFYVE, ADCY1, IFT81, TOP2A, MICU2,
TEX30, ZC3H13, MCM5, GLG1, ITGB3BP, PCDH17, JADE3, PIR, PLCB3, HMGN3, MYBPC1, CXCL13, NUTF2, GUSB, DMD, TBC1D9, FOXM1, MEIS2, ARPP19, GLA, EIF1AX, ATP2A2, CDC42EP4, GATA2, GULP1,
COL4A2, RUVBL1, NBL1, UBA1, SLC29A1, CPOX, GAS1, EPCAM, CCNF, CCN3, FBXO5, IGFBP4, PRPF4, FAM13A, DDAH1, MAD2L1, WWP2, IFT74, CST6, DPT, MERTK, MYCN, PDZRN3, DLK1, IL17RB

Link: https://ncbi.nlm.nih.gov/gene/3488
